# CDK6 knockdown 96h HT29

Organism: Homo sapiens
Source: Enrichr library L1000 Kinase and GPCR Perturbations
Set type: genes differentially expressed after knockdown, knockout, mutation or overexpression of the named gene
Resource: https://clue.io/

Up-regulated or higher (300):
ABL1, ABO, ACTL7A, ADAMTS5, ADPRH, ADRA1A, AGFG1, AIF1, AIRE, ANKRD10, ANKZF1, APOBEC3F, ARHGAP28, ASCL3, ATG10, ATP4B, ATP5F1D, ATP6V1D, BTBD8, BTN1A1, BTN2A2, BTN3A1, C22orf31, C2CD2, CAPN10,
CCDC40, CD22, CD5, CD68, CDKN1B, CEBPA, CEP250, CFAP43, CFAP45, CFAP74, CHML, CHMP5, CHST5, CLEC3B, CMKLR1, COA7, COL19A1, COLQ, COQ4, CPT2, CRYAA, CRYBG2, CRYGC, CTAGE1, CTSE,
CXCR5, CYP1A1, CYTH3, DCAF7, DDO, DGKI, DHCR7, DHDDS, DIRAS2, DNAAF1, DNAAF11, DNAJA4, DNAJC4, DNASE1L2, DPH5, DUX4L8, EDEM2, EDN2, EFHC2, EGR2, ELL2, ENTPD6, EPM2A, ERICH1, FAM53C,
FASLG, FBXO22, FGF16, FLJ11710, FLJ20712, FOXI1, FOXJ3, FOXRED2, FSHB, FUT7, GADD45G, GALR1, GAN, GCC1, GJA9, GJB3, GJC2, GNPDA1, GP9, GPATCH8, GPR85, GPRASP3, GPX5, GRB10, GRIA3,
GSK3A, GSTCD, H2AC25, HCRTR1, HDLBP, HLCS, HMGXB3, HOOK1, HPR, HSD17B7, HSF4, HSPA12A, HSPA6, HUNK, IBSP, IFNB1, IGHG1, IKZF1, IL3, INE1, INTS3, IPO7, IPPK, ITGB4, ITPKC,
KCNJ4, KDM4D, KDM6B, KIAA0319L, KIAA0753, KLHL26, KLK2, KPLCE, KRT83, LAGE3, LAMA2, LAMB3, LCN1, LIAS, LILRB5, LOC100287483, LOC646934, LOC730227, LSM4, LUZP1, MAGEA8, MAGEC2, MAP2K3, MAP2K5, MAP3K13,
MAP9, MAPKAPK5-AS1, MEFV, METTL25B, MKLN1, MNMIP1, MOG, MPIG6B, MRPS7, MSL3, MTERF3, MTUS2, NEU2, NEURL1, NFAT5, NFS1, NOX3, NPDC1, NPY2R, NR1H3, NUPR1, NYX, OCLM, OR7A5, OTUD4,
PCID2, PDCD5, PDE1C, PDE3A, PDE7B, PHF20, PI4K2A, PIGF, PIK3R5, PKIG, PLS1, PMFBP1, PNO1, PNP, POF1B, POLI, POLR1B, POLR2L, POM121L2, PPARD, PPP1R9A, PPP2R1A, PRELP, PROP1, PROZ,
PRRG3, PSORS1C1, PVT1, RAB28, RBFA, RBM17, RBM25, RBMX2, RDH8, RFX5, RINT1, RNF14, RNF17, RPGR, RPL24, RPL28, RPL35, RPL39L, RPL7, RPLP2, RPP25, RPS27, RPS3A, RRP12, RSRC2,
SARDH, SAT1, SCAND2P, SCD, SCLY, SEMA7A, SH2D3C, SH3BP2, SHC1, SIGLEC7, SIRT3, SLC16A8, SLC25A37, SLC2A4, SLC66A2, SLC9A5, SMG8, SMIM14, SNAPC3, SND1, SOX11, SPG21, SPIDR, SPP1, SRCAP,
STK10, STK24, STYXL1, TAPT1, TCL6, TESPA1, TF, THRA, TLR8, TM9SF2, TNXB, TOM1, TOX, TPD52L2, TREX2, TRIM15, TSC22D3, TSNAXIP1, TTC38, TTTY15, TUT7, TWNK, UBR7, ULBP1, ULK4,
URB1, USP2, USP9Y, UTY, VPS4B, VPS72, WDR47, WFS1, WNT8B, WRNIP1, ZBBX, ZBTB11, ZBTB7A, ZBTB7B, ZMYND10, ZNF160, ZNF236, ZNF304, ZNF638, ZNF764, ZNF835, ZNRF4, ZSCAN2, ZSWIM1, ZZEF1

Down-regulated or lower (300):
ABCB4, ACBD4, ADA2, ADAMTS2, AGBL5, AGTR2, AKAP5, ALDOAP2, ALG12, ALMS1, APBB3, API5, AQR, ARID1A, ASXL1, ATMIN, ATP2C1, ATP8B3, ATXN7L1, BFSP2, BICD1, BIRC5, BMP4, BRDT, BRIP1,
BTN2A3P, BUB1, C2CD5, C5, CBX3, CCDC25, CCDC81, CCDC82, CCDC86, CCNB1, CCT6B, CD44, CDC25A, CDK13, CEACAM21, CENPN, CGGBP1, CHRNA5, CIAO1, CKM, CLCNKB, CLDN5, CLIC4, CLPTM1, CMC2,
CNGB1, CNTLN, COL4A1, COMMD9, CPQ, CPSF1, CPVL, CYP2A7P1, CYP2E1, CYP2U1, CYREN, DCLRE1B, DCTN1, DCTPP1, DCUN1D1, DHX38, DIP2C, DKFZP586I1420, DNAJC13, DOCK10, DSTYK, DUSP14, EEIG1, ELAC1, ELK4,
EMC1, EPB41L4A-DT, EPB42, ERC2-IT1, ERF, ESRRG, EXOC7, EZH2, FGF23, FILIP1L, FOXL1, FPGS, FXN, GABRR1, GATA3, GDNF, GJC1, GML, GNA11, GNAS, GNMT, GPR161, GRM1, GSN-AS1, GSPT1,
GTSE1, H1-1, H2AC15, H3C3, H4C6, HACD3, HARS1, HAT1, HDAC6, HECTD4, HGFAC, HLA-DRB4, HMGN2, HMGXB4, HTR7P1, ID2B, IFNA6, IFT140, ILRUN, INCENP, INSRR, ITGB8, ITPKB, KANK3, KAT7,
KCNAB3, KCNMB4, KDM1A, KIF25-AS1, KIR3DX1, KLHDC10, KLHL1, KLK15, KRT76, LARP7, LBR, LDAH, LIMK2, LMO4, LOC400084, LOC51145, LSM5, LSR, MAGOH2P, MAPK4, MAPK8IP3, MATN3, MELTF, MGAT5, MUS81,
N4BP2L1, NEU3, NEUROG1, NMT1, NMUR1, NOP56, NR2F6, NUP160, NUP88, NUSAP1, OPRM1, OR10C1, P3H1, P4HB, PAFAH1B1, PAK2, PAX5, PCBP3, PCDHA5, PCDHB1, PCDHB11, PCDHB8, PDE6G, PECAM1, PFDN1,
PHAF1, PHKG1, PICALM, PIN1P1, PISD, PKD1, PLEKHH3, PLXNB1, PON1, POU3F4, PPEF1, PPIA, PPIP5K1, PPIP5K2, PPM1B, PPT2, PRDM16, PREB, PREX2, PRMT2, PRUNE1, PSD4, PSMC1, PSTPIP2, PTEN,
PTPRCAP, PUF60, PWP1, QTGAL, RAD51, RAD54L, RANBP3, RBM5, RFNG, RNF146, RNF220, RNF31, ROS1, RPL30, RPS13, RPS29, RUNX3, RXRB, SAXO6, SCN11A, SEC63, SENP5, SFRP4, SGSM2, SH3GLB1,
SHANK1, SHARPIN, SIVA1, SLC12A6, SLC19A4P, SLC22A2, SLC24A1, SLC25A17, SLC25A30, SLC26A6, SMARCD1, SNRPN, SNX19, SPAG7, SRSF10, SS18, SS18L1, STAU2, STEAP3, STMN1, STRN, SUPT20H, SYN1, SYN2, TAF5,
TAOK2, TBC1D22B, TBC1D2B, TFDP1, THAP11, TIAL1, TIMCC, TIMELESS, TIMM9, TKTL1, TMEM115, TMEM8B, TMOD2, TNK2, TOGARAM1, TP63, TPGS2, TPO, TPSAB1, TPSB2, TRAFD1, TRBV10-2, TREH, TRHDE, TRMU,
TROAP, TRPC3, TSN, TTK, TTTY2, TUBGCP5, UBE3C, UVRAG, WDR70, XPO6, ZBTB17, ZKSCAN8, ZMYM1, ZMYM4, ZNF154, ZNF175, ZNF267, ZNF442, ZNF518A, ZNF669, ZNF696, ZNF771, ZNF79, ZNF821, ZP2
